# Shrna-Mediated Tmeff2 Absence Dihydrotestosterone GSE117180 1

Organism: Homo sapiens
Source: Enrichr library RNAseq Automatic GEO Signatures Human
Set type: genes differentially expressed between conditions of a GEO RNA-seq study

Up-regulated or higher (250):
ABCA12, ABL1, AC013461.1, AC090094.1, ACRV1, ADISSP, ADK, ADNP2, AFG3L2, AJUBA, AKAP13, AMOTL2, ARHGAP10, ARMH3, ARPC1A, ASPH, ATF5, ATF7IP, ATG4D, B3GALNT2, BARD1, BAZ1B, BRDT, C2CD3, CABLES2,
CALCRL, CARM1, CASP2, CBX2, CD37, CD55, CDH7, CDKAL1, CHML, CLEC18B, CMTM8, CNBD1, CNTN3, CRACD, CRISPLD2, CSTA, CTD-2116N17.1, CTD-2561J22.2, CYP4V2, DAGLB, DAP, DCLK2, DDA1, DERA, DLG3,
DMTN, DYNLRB1, EIF4EBP2, EMB, ENTREP3, EPHA3, EPHA7, EPHX1, EPHX4, EPS8, EVI5L, FABP6, FAM53B, FBXO30, FGD6, FIGNL1, FLNA, FOXP4, FRRS1, FSCN1, GAREM1, GATAD2A, GLUD2, GNAI1, GOLIM4,
GPR157, GSTA1, GSTA2, GSTM1, HARS2, HEPH, HIP1R, HMGB3, HOMEZ, HSD17B10, ITPRID2, KANK2, KATNAL1, KDM1A, KIAA0040, KLHDC3, KRT80, LAMA3, LAMB1, LIN7A, LIPH, LPCAT2, LRP5, LRRC20, LRRC8A,
LRRC8D, LUZP1, MAD2L2, MAGEA10, MAL2, MAP2K7, MAP3K5, MAP3K9, MAP4, MAPK10, MAPRE3, MARK2, MBNL3, MED16, MED24, MET, MEX3B, MPP2, MRPL37, MRPS27, MTFR1, MYB, MYD88, MYO10, NACC1,
NDUFS2, NDUFS5, NECTIN1, NELFA, NF2, NLGN4X, NQO1, NT5DC2, NUDT19, OGFRL1, PANX2, PCDHB2, PCDHB5, PDE4D, PDLIM1, PHETA1, PHGDH, PKIA, PLA2G7, PLAGL2, PLEKHA7, PLEKHS1, POF1B, POLDIP2, POLE,
PPP1R14C, PPP1R3D, PPP6R1, PRRG4, PZP2P, QSER1, RAI14, RAP2C, RBM15B, RBM38, RBMS2, RDX, RELL1, RNF10, ROBO1, RPLP0, RPLP1, RPS12, SACK1F, SAE1, SBK1, SCAF1, SDC1, SEL1L3, SELENON,
SESTD1, SF3A2, SFI1, SGPP1, SH3GL1, SHISA5, SIAH1, SLC16A7, SLC18B1, SLC36A1, SLC38A6, SLC6A9, SLPI, SLX1B, SMAP2, SMARCA4, SMC6, SMTN, SNX15, SOX4, SPAG1, SPATS2L, SPINT1, SS18, ST7,
STAU1, SZRD1, TBCE, TCF3, TCF7L2, TDRD6, TFDP2, TLE1, TMED4, TMEM131L, TMEM98, TMPRSS13, TNFRSF21, TP53, TPD52L1, TPGS2, TRAP1, TRIM16, TRIM16L, TRIM28, TSPAN14, TSPAN15, TSPAN5, TUBA5P, TUBB3,
TXK, UBE2I, UGT2B10, UGT2B15, UGT2B17, UGT2B27P, USP40, VANGL1, VASH2, VIM, WEE1, WWC3, ZBED3, ZNF124, ZNF208, ZNF354C, ZNF431, ZNF506, ZNF646, ZNF676, ZNF689, ZNF738, ZNF765, ZNRF1, ZPLD1

Down-regulated or lower (250):
ABCC8, TVP23B, IFT70A, AMIGO1, ZBTB37, PIKFYVE, CNPPD1, TAF1, LGMN, B3GALT4, CREB3L1, DCAF12, PJA2, SETDB2, MBTPS1, TIPRL, OSBPL7, MINDY2, CCDC78, MPI, MOAP1, KCNRG, ABCA3, TSC22D1, VEGFB,
ANAPC16, SPRY1, FNDC3A, DSC3, OLFM1, HMGN2P46, NTPCR, EPB41L4B, PDZRN3, TOGARAM1, RP1-274L7.4, ANKRD37, BMPR1B, RFPL2, NEXMIF, MIPEP, YIPF4, TCEAL4, ARMCX3, REPS2, PRRT2, ATP2C1, FMC1, GANC, KCNC2,
CASD1, EBAG9, HAGHL, SLC26A2, ABCA5, WASHC2A, VPS13D, RIPOR2, CRY1, BPNT2, OAS1, TNK2, MAPK12, ENOX1, C16orf46, ZFYVE16, THBS1, WDR13, VAMP2, MAPK8IP2, RANGRF, BICD1, ANKRD24, NCOA4, KIFAP3,
ATXN2, PDIA3, ETV1, DNAJB11, RAPGEFL1, PRDM9, IL1RAPL1, MFSD11, QTGAL, MAOA, ATE1, MKLN1, TRIP10, COL12A1, MAPK11, SYTL1, C1QTNF9B, BBX, ERO1B, APLP1, TUSC2, NBEAP1, MAPK15, CBX7, FCHO2,
GRPR, FLNB, RRAGD, CLDN12, KCND3, LPCAT1, GID4, PTPRJ, BTG1, PDIA3P1, LGI3, TSPAN1, FAM8A1, DIP2A, LGALSL, EFCAB14, UNC13A, CCND1, HYPK, RWDD2A, JAG1, BICRAL, ATG13, LATS2, ATP8B1,
TM9SF3, CAMK2B, ARHGDIG, H1-0, RELL2, VEGFA, CLK1, ZNF165, SLC35B1, RAB39B, UTP14C, NKX3-2, UTRN, DEMA1, P4HA1, RALGAPA2, FNIP2, MFSD1, C12orf60, GCNT2, SNX30, RIPK4, RAB22A, SHC3, ANXA8L1,
KCNH6, CDK20, KCNG3, TNFRSF19, TBCEL, HSF2BP, TMEM87A, ARFGEF2, CRADD, TMEM232, PHF1, DNAJB5, TNNT1, DHRS13, ARMC12, SACS, RLN1, MICAL2, UBE2Q1, BCL2L2, MERTK, CAPN3, CIPC, ATF6, STARD4,
PLEKHG4, SIAE, MCFD2, MSI1, BDP1, DDOST, TMEM125, DNAH5, CERS1, ANKRD27, PPARA, ATP8B2, SYNJ2BP, ZNF652, SMDT1, SHFL, PEX2, ZNF70, SARAF, TLK1, SYCE3, NSF, SAMD5, KCNJ2, AMD1,
PRSS1, PPFIA2, KCNC3, SYT4, HPN, ZNF440, KLK15, FERMT2, RASEF, ZMIZ1, EDEM1, BNIP3L, TMEM167B, NEK8, S1PR3, EPHB2, RAB29, NEDD4L, KCNH2, GMNC, FHIT, CERT1, AMACR, CD63, TNFRSF14,
ITM2B, APP, RDH11, PRRG1, TMEM50B, NRP1, DXO, XPR1, SIGIRR, UNC5C, EPS8L1, SLC4A4, DLEU1, SYNGAP1, EPM2AIP1, CPE, NFIB, TFEB, SUCO, ZNF268, NUCB2, ZNF667, POLD4, HDDC3, ALDOC

Study: GSE117180
